CPC018 MCF7 24H-skf 96365 hydrochloride-10.0
Homo sapiens, Enrichr library LINCS L1000 Chem Pert

Set type: genes differentially expressed after treatment with a drug or compound
Resource: https://clue.io/

Up-regulated or higher (82):
- AASS (aminoadipate-semialdehyde synthase)
- ABCC5 (ATP binding cassette subfamily C member 5)
- ABHD6 (abhydrolase domain containing 6, acylglycerol lipase)
- ABI2 (abl interactor 2)
- ACAA2 (acetyl-CoA acyltransferase 2)
- ADAM17 (ADAM metallopeptidase domain 17)
- ADRA1A (adrenoceptor alpha 1A)
- ALG12 (ALG12 alpha-1,6-mannosyltransferase)
- ANGEL2 (angel homolog 2)
- APOE (apolipoprotein E)
- AQP7 (aquaporin 7)
- ARID4B (AT-rich interaction domain 4B)
- ASMTL (acetylserotonin O-methyltransferase like)
- BAIAP2 (BAR/IMD domain containing adaptor protein 2)
- CA3 (carbonic anhydrase 3)
- CAND1 (cullin associated and neddylation dissociated 1)
- CAPG (capping actin protein, gelsolin like)
- CCND2 (cyclin D2)
- CDC42EP4 (CDC42 effector protein 4)
- CDHR1 (cadherin related family member 1)
- CEP104 (centrosomal protein 104)
- CEP76 (centrosomal protein 76)
- CHAC1 (ChaC glutathione specific gamma-glutamylcyclotransferase 1)
- CHP2 (calcineurin like EF-hand protein 2)
- COL4A3 (collagen type IV alpha 3 chain)
- COMMD8 (COMM domain containing 8)
- COPZ1 (coat protein complex I subunit zeta 1)
- CPD (carboxypeptidase D)
- CRLF1 (cytokine receptor like factor 1)
- CTBP2 (C-terminal binding protein 2)
- CTNNAL1 (catenin alpha like 1)
- CYP2R1 (cytochrome P450 family 2 subfamily R member 1)
- DSG2 (desmoglein 2)
- EFCAB11 (EF-hand calcium binding domain 11)
- EI24 (EI24 autophagy associated transmembrane protein)
- EIF1AX (eukaryotic translation initiation factor 1A X-linked)
- ELF5 (E74 like ETS transcription factor 5)
- ENDOU (endonuclease, poly(U) specific)
- EPAS1 (endothelial PAS domain protein 1)
- ERLIN1 (ER lipid raft associated 1)
- FAM149B1 (family with sequence similarity 149 member B1)
- FRY (FRY microtubule binding protein)
- H2BC4 (H2B clustered histone 4)
- H2BC8 (H2B clustered histone 8)
- HAB1
- HNRNPA3 (heterogeneous nuclear ribonucleoprotein A3)
- HSPG2 (heparan sulfate proteoglycan 2)
- HTR5A (5-hydroxytryptamine receptor 5A)
- IL13RA1 (interleukin 13 receptor subunit alpha 1)
- IL16 (interleukin 16)
- IL6ST (interleukin 6 cytokine family signal transducer)
- ITGA2B (integrin subunit alpha 2b)
- ITGA4 (integrin subunit alpha 4)
- KCNJ12 (potassium inwardly rectifying channel subfamily J member 12)
- LOX (lysyl oxidase)
- LRTM1 (leucine rich repeat transmembrane protein 1)
- MLEC (malectin)
- NR2E3 (nuclear receptor subfamily 2 group E member 3)
- OGFOD1 (2-oxoglutarate and iron dependent oxygenase domain containing 1)
- OGFRL1 (opioid growth factor receptor like 1)
- PCBD1 (pterin-4 alpha-carbinolamine dehydratase 1)
- PGAM1 (phosphoglycerate mutase 1)
- PLCE1 (phospholipase C epsilon 1)
- PLPBP (pyridoxal phosphate binding protein)
- PNLIPRP2 (pancreatic lipase related protein 2 (gene/pseudogene))
- PNP (purine nucleoside phosphorylase)
- PSMB5 (proteasome 20S subunit beta 5)
- PTK2B (protein tyrosine kinase 2 beta)
- PWP1 (PWP1 homolog, endonuclein)
- RAD50 (RAD50 double strand break repair protein)
- SH3BP5 (SH3 domain binding protein 5)
- SYNRG (synergin gamma)
- TAF1A (TATA-box binding protein associated factor, RNA polymerase I subunit A)
- TBC1D1 (TBC1 domain family member 1)
- TCP10L (t-complex 10 like)
- TCP11L1 (t-complex 11 like 1)
- TFCP2 (transcription factor CP2)
- TMEM62 (transmembrane protein 62)
- UBQLN2 (ubiquilin 2)
- UBR7 (ubiquitin protein ligase E3 component n-recognin 7)
- UGCG (UDP-glucose ceramide glucosyltransferase)
- YME1L1 (YME1 like 1 ATPase)

Down-regulated or lower (73):
ABCC6 ABCD1 ABCG1 ACTB ALDOC AMD1 AP3B1 ARL1 ARRB2 ATP7A ATP8B4 BABAM2 BBLN BFAR BLK CALCRL CALR CASKIN2 CASP10 CBFA2T2 CCDC92 CD3G CD58 CD7 CENPM
CES3 CHRNA3 CHRNG CIB2 CLEC5A CLPP CREBZF CSGALNACT2 CSH1 DHRS12 DHX9 DNAJA2 DUSP10 DUSP3 DVL2 EED EGFR ERN1 FOLH1 FST FXR1 GRN GTF2A2 HADHB IFFO1
IGFBP1 IGFBP2 KIF14 LAGE3 LRRC41 LSR MNAT1 MYL9 NT5DC2 PGGHG PIP4K2B PMS2P3 PSME2 RAB27A RAB3A SIRAL2 STAT5B SYPL1 TM9SF3 WIPF2 WIPI1 ZNF813 ZNF862
